Gene list: GSK3A KD human GSE35200 sample 2705
Species: Homo sapiens
Database: Enrichr library Gene Perturbations from GEO
Study: GSE35200
Set type: genes differentially expressed after knockdown, knockout, mutation or overexpression of the named gene
Resource: http://www.ncbi.nlm.nih.gov/geo/

Up-regulated or higher (310):
ACAT1, ADI1, ADSL, AHCY, AIMP2, AK2, ALCAM, ALG5, APEX1, ARHGDIB, ARHGEF18, ARHGEF5, ARPC2, ASS1, ATIC, ATOX1, ATP1B3, ATP5MC3, ATP5PB, ATP5PF, BAG1, BCAS2, BEX1, BOLA2, BZW1P2,
BZW2, C1QBP, CALR, CANX, CCDC59, CCDC86, CCNC, CCNI, CCT2, CCT4, CCT6A, CCT7, CCT8, CD302, CEBPA, CENPU, CFAP298, CFL1, CHORDC1, CKS1B, CLNS1A, CLTA, COQ8A, COX4I1, COX5A,
COX6A1, COX7B, COXFA4, CREG1, CSE1L, CST7, CTSG, CYCS, DCTPP1, DDX1, DDX10, DDX18, DDX21, DDX39A, DEFA3, DENND10, DKC1, DNAJC12, DNAJC2, DNAJC9, DNTTIP2, DRG1, EBNA1BP2, ECHS1, EIF3A,
EIF3B, EIF3CL, EIF3D, EIF3E, EIF3I, EIF3K, EIF4A3, EIF4B, EIF4G2, EIF5B, ELANE, ENO1, ERGIC2, ERH, ERP29, ESD, EXOSC5, FABP5P2, FBL, FKBP4, GAL, GCSH, GHITM, GLO1, GNL3,
GPBP1L1, GPI, GPX4, GSPT1, GTF2E2, GTF3A, GYPC, H3-3B, HDGF, HEATR1, HINT1, HMGN1, HMGN3, HNRNPA1P50, HNRNPA3, HNRNPAB, HSP90AA1, HSP90AB1, HSPA8, HSPA9, HSPD1, HSPE1, HYPK, IARS1, ILF2,
IMMT, IMPA2, IMPDH2, IRF8, KARS1, LAPTM4B, LCP1, LDHA, LDHB, LOC643287, LOC643576, LOC728900, LOC730107, LPXN, LRPPRC, LRRC59, LSM7, LTA4H, LYPLA1, LYZ, MAD2L1, MCM6, ME2, MIF, MPHOSPH10,
MPHOSPH6, MPO, MRPL15, MRPL17, MRPL3, MRPL35, MRPL4, MS4A3, MT1X, MT2A, MTDH, MTHFD1, MTHFD2, MTIF2, MYB, MYC, MYCBP2, NAA15, NAE1, NAT10, NCOA4, NDUFAB1, NDUFAF4, NDUFC1, NDUFC2,
NDUFS5, NELFCD, NHP2, NIPA2, NME1, NME1-NME2, NOL11, NOP16, NPM1, NPM3, NSA2, NUCLEOLIN, NUP43, ODC1, P2RY2, PA2G4, PAICS, PARK7, PDCL3P5, PDHA1, PDIA3, PEBP1, PGK1, PHB2, PITPNB,
PLAC8, POLR2I, POM121, PPA1, PPP1R14B, PRDX1, PRDX4, PRDX6, PRG2, PRMT1, PRMT5, PRR13, PRTN3, PSMA3, PSMA5, PSMA6, PSMB7, PSMD3, PSMG1, PTBP1, PTDSS1, PTMA, PTMAP8, PUS7, RACK1,
RALBP1, RAP1A, RBMX, RBPJ, RBX1, RCC1, REXO2, RPA1, RPF1, RPL10A, RPL19, RPL27, RPL34P27, RPL4, RPL9, RPS13, RRS1, RSL24D1, RTN3, RUVBL1, RUVBL2, SEH1L, SERBP1, SINHCAF, SLC25A5,
SLC35B1, SLC35F2, SLC39A14, SLC39A6, SLC5A6, SLC7A5, SLIRP, SMC1A, SNRNP25, SNRPD2, SNRPE, SNRPF, SNU13, SOD1, SPCS1, SRGN, SRM, SRP14, SRPRB, SRSF2, SSB, SSBP1, SSR1, ST13, SUMO2,
SUMO2P3, SUPT16H, SUPV3L1, SYNCRIP, TAF9, TFB2M, TFRC, TIMM10, TIMM13, TMEM147, TMEM33, TMSB4X, TNFAIP6, TRAP1, TRIAP1, TRIM69, TSLIG3A, TSN, TUBB, TUBB4B, TUFM, TXNL1, UBAC1, UBB, UNG,
UQCRH, USP14, UTP11, UTP20, UTP6, WDR12, WDR83OS, YBX1, YWHAH, ZNF706

Down-regulated or lower (290):
DAZAP2, ATP6V0D1, FUCA1, GNB1, ASRGL1, LOC728672, IL10RB, SEPTIN2, RPS14P3, ITGB2, POLR2G, CD14, IFI30, NQO2, MSRB1, METTL9, TMEM14B, CLTC, UBQLN2, ATP6V0C, RNF11, NDUFB1, HSD17B10, CD164, BNIP3L,
NUSAP1, TOPBP1, QSOX1, CSTA, PRKAR1A, TMEM59, COX7A2L, RPS28P4, RPN2, PCNA, RPL5, GRB2, S100A9, TRMT5, PTX3, LOC100129361, LITAF, BASP1, PTPRC, RPS8, SEC11A, TOP2A, SLC36A1, PRR11, ASPM,
SAMHD1, HMGN2, COPB1, SAMSN1, COX17, NFKBIA, ATP5MG, H4C3, INSIG1, THEMIS2, GABARAP, SMC4, PTPN6, CCL2, DBI, PBK, CDIPT, RPLP1, PTP4A2, MYL6, ARPC3, BCL2A1, MSMO1, PRAME, ITM2B,
PCBP1, LST1, ARL6IP5, RASSF2, DECR1, DYNLRB1, CCND3, DEK, CLIC1, CD63, RAB31, RPS15A, FGR, HSBP1, CRLF3, ARF4, SMC1B, LAPTM5, GLRX, PGD, EEF2, KPNA2, RAB5IF, MDH1, NBPF11,
RRAGD, GALNT7, GMFB, PCLAF, ALDOA, PSMB9, AIF1, PTTG1, RPL36A, EIF1B, HMGB2, MORF4L2, GNG10, SNX3, HLA-C, RAD51AP1, DPYSL2, CMPK1, ALDH9A1, SNX10, S100A4, IQGAP1, ALOX5AP, EVI2B, RPL31,
CCR1, ACTB, RPL18A, SH3BGRL3, ARL6IP1, RPS23, TKT, SDCBP, CD53, NPTN, GNPAT, TUBA4A, SETP4, KIF11, MFSD1, CREB3L2, S100A8, LGALS1, RPA3, ATP6AP1, HLA-E, YWHAQ, RPS6, RPS20, FTL,
RAC2, SRP9, SAT1, RPS19, ICAM3, C2CD5, CTNNB1, S100A6, USP1, PRC1, RTN4, CHI3L1, IDH1, RPL15, HPR, CEBPB, RNF139, RRM2, GNG5, SNRPG, TYMS, VIM, NDUFA2, EEF1A1, ATP6V1A,
TGOLN2, TXNIP, RPL6, COX8A, CDK1, ANXA1, PFN1, CORO1A, RPS27, RPL18, HLA-B, PTTG1IP, FAU, IGF2R, CAB39, VBP1, ZWINT, DYNLT1, PSMB4, RAC1, VPS26A, WDR26, TPT1, RPS18, CYB5R3,
CD48, MNDA, PAPSS1, ACTR2, FTH1P5, AP1S2, TUBA1B, SLC25A3, IPCEF1, EID1, PSAP, UBE2C, HIF1A, EEF1G, GMFG, ARPC5, DOCK2, SASH3, CMTM6, ATP6V1B2, ARL8B, HEXB, NCAPD2, MTCH1, RPS2,
DCK, VOPP1, RAD21, RPL17, FCER1G, CAP1, ENY2, RPL27AP6, SNHG32, ATP6AP2, ANXA5, NDUFA3, SHCBP1, LMO2, ACTR3, ACTG1, PRKCB, CDK2AP1, UBC, RPL22, RPL41, COTL1, FTH1, SLC38A2, RACGAP1,
S100P, HP, ANP32B, FCGR1BP, PMAIP1, B2M, PNRC2, H2AZ2, GNAI2, ANXA2, FNDC3B, SMC3, RPS17, TMBIM4, CTSA, RPS3AP5, PTEN, TUBA1A, LBR, TM9SF2, CALM2, RPS16, KCTD12, RAB11FIP1, PFDN5,
CES1, RPL13AP6, UBE2S, ID2, SET, CRYBG1, HLA-A, PRCP, VAPA, SH3BGRL, LGALS3, TYROBP, MORF4L1, MYL12B, IMPA1
